BRD-A20256229
Homo sapiens, Harmonizome dataset LINCS L1000 CMAP Chemical Perturbation Consensus Signatures

Set type: small molecule perturbation
Association: gene-small molecule associations by differential expression of gene following small molecule perturbation
Measurement: gene expression by L1000 assay

Increased expression (243):
IQGAP1, PEX19, PRDX6, ABCF2, DUSP14, HOMER2, XRCC5, TATDN2, FABP4, HSPA4, GYG2, TAF9B, HLA-B, TIMELESS, SMU1, TRIP12, CRNN, ECH1, S100A4, PRRC2B, ZBED2, DESI1, PRCP, MTREX, HLA-C,
GJC1, CDC14A, SLC7A10, ZNF106, COPG1, MDC1, EMCN, PALMD, ACLY, FMO2, RRP8, PREP, FYCO1, SLC36A1, CDK2, EXOC2, CCT3, PPP1R1A, CCT2, TMPRSS11D, GJB5, MAL, PCNX1, ZNF35, OR12D2,
MXD1, ULK4, MFNG, MTA2, CASC3, STX11, PIAS3, GLUD2, EIF4G3, CHRDL1, AP2B1, DNASE1L1, EIF5A, USP25, FLT1, AVEN, PBX2P1, SLC9A7, LSM2, DLX4, SYNE3, XRCC6, MYO3A, NFYA, GUF1,
QPCTL, SMPD1, PNOC, CCDC88C, RRP1B, ACAA2, MAP4K4, PCDHB3, GFRA3, LHFPL6, PCYT1A, WNK1, NCBP1, ARHGEF15, ADIPOQ, ZNF532, FCRL2, RSU1, CYP26A1, PCBD1, AARS1, STT3A, NDUFAF1, PDZK1, ANKS1B,
NID1, IMPDH1, KCND1, RALB, NPHS1, GPX3, AHNAK2, PSEN2, FAM20B, LHX6, GDF11, MMP10, NUP188, UBA6, MYO5A, KPNA4, ARMH3, DNPH1, THOC6, XPO7, CFAP298, NQO2, STOM, OTUB2, DBN1,
THBS4, ZNF132, DUSP22, DCAF1, PDCD11, ECPAS, RAP1B, ADIPOR2, CALM3, PITRM1, UXT, PFKM, AVP, PRPH2, NCSTN, GCN1, TOMM22, CINP, CADM3-AS1, MTOR, HADHA, CDK5R1, CERS2, PRIM2, PTH2R,
TCP11L1, HLA-F, KRT76, TTPAL, ASPN, PHB1, RNF141, NUTF2, GRK1, CASK, AP3B1, SRP14, PAM, WDR76, THRAP3, NIPSNAP1, CYFIP1, PCDHGB4, ENDOU, YOD1, ZNF609, ENTREP3, CNIH3, MICA, RAB5B,
DISC1, COPZ1, HSPB8, KLK13, RGS20, LAMTOR2, ENDOG, TBC1D1, IL13RA1, PHKB, R3HCC1L, LCP1, ATP2B4, TRAF3, DNAJC17, GRB14, GTPBP4, SNRNP40, SPINK5, AIFM1, PLD1, SLC35F2, LTA4H, ALX1, CTNNA1,
NDUFA10, SSR4, HDAC4, TDP1, IL4, TMA7, HLA-DRB1, PPP2R5D, NIT2, CLTB, CD36, EEF1B2, RASGRP3, COG4, CHST11, NAAA, SET, H2BC12, ACOX1, STC1, DKK2, EFNB3, CYB5B, PSMC3, HSP90AB1,
OR10H2, KLHL12, PLIN1, NUP205, RBBP4, AQP7, EPHA5, KLK12, BYSL, CHD3, RAC2, CD81, ALOX12, CHP1, SAMHD1, ENSA, ATP5PF, TIE1

Decreased expression (223):
DHRS2 WSB1 DCAF13 MAP3K13 NUP54 SAP30 TTLL3 STXBP3 BUB3 SYF2 KAZN TXNRD1 ZFP30 CCDC15 HMGB2 BMX VAPA FGF2 TOP2A WASL DDAH1 TMEM260 DDIT3 TTLL7 SNAPC1
TEAD1 ZNF85 EMP2 MAPK8IP3 CDKN1B BAALC RBM12B CCDC88A ZNF12 TNFAIP8 PRR14L AP1AR LINC00667 JUND IGF2BP2 ASF1A SMURF2 RHBG H2AX ZNF3 PDPK1 FLCN CXCL8 AP5M1 SIKE1
CCND1 SULT1A1 FBRS FADD CEBPB PPFIA1 POU3F2 ARFGAP3 SLC25A36 ZC2HC1A USP1 TRIM31 DNAJC9 MAGEH1 KCTD7 USP36 ICOSLG CACNA1A BBX ZW10 MAU2 KRIT1 ZNF696 SLBP ZCCHC8
SPSB3 KLF3-AS1 MAGEF1 YTHDF1 ADAM12 CD1A SHQ1 PROX1 RFC4 PHF3 OXSR1 DNMT1 TUBB4A TCEAL1 ZNF410 SEPHS2 ADM MAP1B MTCL2 AAK1 DDX18 RAD21 SMARCD2 PPFIBP2 TMEM184C
MAP1S STAG3 TBC1D8B TAF4 SGF29 PSD3 CPSF4 CDKN3 TNKS2 RRM2 THAP7 H1-10 DYNC1I1 ERI2 KLHL24 THAP12 XAF1 ATF2 APEX2 NCKAP1 RAD54B KLF9 WDR82 BIRC2 HNF4A
DRC4 ARFGEF2 VSIG10 LRCH3 VIPR2 TMEM223 MPHOSPH10 CPNE1 ARF6 RYBP CEP68 AHR CASP3 PSMG2 OPRPN ARMCX6 GEMIN8 TSPAN5 RDH14 TMEM50A ZNF451 GCLM CENPU DNTTIP2 TMEM63A
TRA2B TFAM RAB31 LDB1 IFT140 NUP42 TRPV1 NDRG2 CROCCP2 TPM1 PLSCR4 IL1A PPFIBP1 CXCL3 MEPCE CCL17 SSX1 ZZZ3 CDKN2C ARSJ STAM2 FICD CLCN7 LRP6 OLIG2
RSRC1 KEAP1 ZNF580 ITGB3BP UBE2W C1RL NUCKS1 UTP3 ANKRD49 CDR2 HGS ADAM22 TIMM9 BAZ1A FPGT LAPTM4A ATG14 ZNF862 PGLYRP1 ZNF148 TCP10L YJU2B THUMPD1 SULT1A2 CDH11
PHC2 SKI RUSF1 DYNC2LI1 SH2B1 ZNF785 SAV1 ZCCHC2 HIVEP2 RNF139 UGCG CAMP BFAR USP33 AHI1 NGLY1 LDLRAD4 RGS4 UNC5C NHLRC2 AIP ZNF175 ZNF112
